# BRD-K73397362_-666_HEPG2_6.0_h_10.0_um

Organism: Homo sapiens
Source: Harmonizome dataset LINCS L1000 CMAP Signatures of Differentially Expressed Genes for Small Molecules
Set type: small molecule perturbation
Association: gene-small molecule associations by differential expression of gene following small molecule perturbation
Measurement: gene expression by L1000 assay

Increased expression (26):
ATP1B1, OSBPL8, TNPO1, CAPZB, GAD1, SLC16A6, ITPR1, NAP1L1, NRIP3, SATB1, CAMK2N1, DDIT4, C1orf115, DNAJC12, LEF1, SELPLG, BCHE, ANXA5, G0S2, FBP1, DHRS2, ZBTB35, CFLAR, MYBL1, 1060P11.3,
NR2F2

Decreased expression (47):
- CLIC4 (CLIC family member 4)
- NEBL (nebulette)
- LOC100505650
- SPINT2 (serine peptidase inhibitor, Kunitz type 2)
- SEMA5A (semaphorin 5A)
- TFF1 (trefoil factor 1)
- CPE (carboxypeptidase E)
- LTBP1 (latent transforming growth factor beta binding protein 1)
- FHL1 (four and a half LIM domains 1)
- HMGCS1 (3-hydroxy-3-methylglutaryl-CoA synthase 1)
- S100A8 (S100 calcium binding protein A8)
- MAP7 (microtubule associated protein 7)
- GSTA1 (glutathione S-transferase alpha 1)
- ADIRF (adipogenesis regulatory factor)
- CSTA (cystatin A)
- SLC30A1 (solute carrier family 30 member 1)
- TENT4A (terminal nucleotidyltransferase 4A)
- CCND2 (cyclin D2)
- FGFR3 (fibroblast growth factor receptor 3)
- TNFRSF11B (TNF receptor superfamily member 11b)
- TFF3 (trefoil factor 3)
- IKZF1 (IKAROS family zinc finger 1)
- CD24 (CD24 molecule)
- PMM2 (phosphomannomutase 2)
- ZNF512B (zinc finger protein 512B)
- NTS (neurotensin)
- CPA3 (carboxypeptidase A3)
- AHNAK2 (AHNAK nucleoprotein 2)
- FBN2 (fibrillin 2)
- FOS (Fos proto-oncogene, AP-1 transcription factor subunit)
- CHI3L1 (chitinase 3 like 1)
- ZNF586 (zinc finger protein 586)
- LPAR1 (lysophosphatidic acid receptor 1)
- DPYSL3 (dihydropyrimidinase like 3)
- FDFT1 (farnesyl-diphosphate farnesyltransferase 1)
- ZNF395 (zinc finger protein 395)
- SGK1 (serum/glucocorticoid regulated kinase 1)
- CLU (clusterin)
- PDGFD (platelet derived growth factor D)
- CNN3 (calponin 3)
- MFAP5 (microfibril associated protein 5)
- ACKR3 (atypical chemokine receptor 3)
- IGFBP5 (insulin like growth factor binding protein 5)
- MXRA7 (matrix remodeling associated 7)
- SCGB1D2 (secretoglobin family 1D member 2)
- SPARC (secreted protein acidic and cysteine rich)
- EIF2S3 (eukaryotic translation initiation factor 2 subunit gamma)
